Silenced gene: CARF
Species: Homo sapiens
Database: CM4AI KOLF21J CRISPRi Gene Perturbation Atlas, Harmonizome

Up-regulated genes (267):
ABRAXAS2, ADGRE3, ADGRG3, AKAP8, AKR1B15, ALB, ALKBH2, ALOX15B, ANKRD61, ANKRD63, APLN, APOA2, APOH, ARSH, ART1, ATPAF1, BBS4, BEND6, BHLHE40, BHMT2, BTN1A1, C11orf42, C11orf91, C14orf119, C16orf54,
C2CD4D, C4BPA, C5AR2, C7orf57, C8orf74, CAPN14, CAPSL, CASP14, CCDC17, CCDC42, CCDC92B, CD34, CDKN2B, CDSN, CFAP184, CFP, CH25H, CHMP2B, CHRNA5, CHRNB3, CHTF8, CKAP2, CKM, CLRN1, CNGB1,
COL11A2, COL20A1, CPLX1, CRB1, CRELD2, CTXND2, CYBB, CYP2C18, CYP2S1, CYP3A7, CYP4B1, DERPC, DGAT2L6, DPY19L1, DUOX2, EIF3E, ELFN1, EPPIN, ERAP2, ERAS, ERVV-2, ESPNL, FAM209B, FAM217B, FAM89B,
FCN3, FCRLB, FHIP2B, FIMP1, FKBP3, FOSB, FOXI2, FUNDC1, GAD1, GAR1, GATA2, GBA3, GDF10, GGN, GIPC3, GJB5, GJD4, GOLGA6C, GPAT3, GRIP2, GSTT4, H2BK1, HABP2, HELZ, HLA-DRB5,
HMGN1, HOMER3, HOXB3, HPR, HPSE, HSPB7, HTRA2, HTRA4, IDO2, IGFBP2, IL17B, ING3, ITIH6, KCNA7, KIAA2012, KLC1, KXD1, LDHC, LOC107986837, LORICRIN, LSP1, LTB, LTB4R2, LYNX1, LYSMD1,
MAGEA12, MAGEA3, MAP3K19, MARVELD3, MB, MC4R, MCMBP, MDH2, MEF2D, MEIS1, MFAP4, MISP3, MLC1, MRC1, MRPS26, MSMB, MSX1, MUC5B, MUC6, MUSTN1, MYLK2, MYOM2, NDUFAB1, NLRP9, NPIPA8,
NRROS, NT5C1B, NYX, OPRM1, OR10A4, OR11A1, OR2AT4, OR52P1, OR7D2, OXT, P2RX2, PABPC1L2B, PAGE4, PCDHA2, PCDHA3, PCDHAC2, PCDHGA9, PCDHGB5, PDIA2, PDZRN4, PGPEP1L, PHGR1, PHOX2A, PLA1A, PLGLB2,
PNMA5, POLD3, POLR1A, PPP1R14C, PRDM16, PRKAG2, PRR4, PSAP, PTPN7, PVR, PVRIG, RAB3A, RAB44, RBL1, RBM24, RCN3, REXO1, RGPD5, RHAG, RHOJ, RNF182, RPL13A, RPS19, RPS24, RPS5,
RPS8, RS1, RSPH10B2, RTL5, SAMD5, SCN2B, SCNN1D, SDR16C5, SDSL, SGCA, SH2D7, SHISA3, SKP1, SLC16A6, SLC2A7, SLC9A2, SLITRK1, SLN, SMIM35, SNAI2, SPCS1, SPI1, SPINK9, SPMIP10, STAP1,
STS, STYXL2, TAF1B, TAL2, TAS1R1, TAS2R10, TBX22, TBX5, TCAP, TEX12, TEX19, TGM3, THSD1, THYN1, TLR6, TM9SF2, TMED6, TMEM119, TMEM128, TMEM176A, TMEM31, TMEM45B, TMPRSS15, TRIM10, TRIM60,
TRIML1, TSHZ1, TSPAN31, TTC24, TUBA4B, UGT1A8, USP44, WDR5, WFDC8, WNT8B, XKR3, ZC3H11D, ZMYND12, ZNF260, ZNF507, ZNF541, ZNF668
